CPC014 A549 24H-ei-195-10.0
Homo sapiens, Enrichr library LINCS L1000 Chem Pert

Set type: genes differentially expressed after treatment with a drug or compound
Resource: https://clue.io/

Up-regulated or higher (65):
- ABCE1 (ATP binding cassette subfamily E member 1)
- ADSL (adenylosuccinate lyase)
- ALDH1L1 (aldehyde dehydrogenase 1 family member L1)
- ANAPC5 (anaphase promoting complex subunit 5)
- ATP5PO (ATP synthase peripheral stalk subunit OSCP)
- ATP6V0E1 (ATPase H+ transporting V0 subunit e1)
- ATXN1 (ataxin 1)
- BTBD2 (BTB domain containing 2)
- C11orf71 (chromosome 11 open reading frame 71)
- CBLL1 (Cbl proto-oncogene like 1)
- CD52 (CD52 molecule)
- CDC14A (cell division cycle 14A)
- CEP164 (centrosomal protein 164)
- CNPPD1 (cyclin Pas1/PHO80 domain containing 1)
- COL4A3 (collagen type IV alpha 3 chain)
- CRY2 (cryptochrome circadian regulator 2)
- CTBP2 (C-terminal binding protein 2)
- CUL5 (cullin 5)
- DNAJC6 (DnaJ heat shock protein family (Hsp40) member C6)
- DNM1L (dynamin 1L)
- EHD2 (EH domain containing 2)
- EPRS1 (glutamyl-prolyl-tRNA synthetase 1)
- EPS15 (epidermal growth factor receptor pathway substrate 15)
- FDFT1 (farnesyl-diphosphate farnesyltransferase 1)
- GMNN (geminin DNA replication inhibitor)
- GPX1 (glutathione peroxidase 1)
- HACL2 (2-hydroxyacyl-CoA lyase 2)
- HNRNPA3 (heterogeneous nuclear ribonucleoprotein A3)
- HUNK (hormonally up-regulated Neu-associated kinase)
- HUS1 (HUS1 checkpoint clamp component)
- ID3 (inhibitor of DNA binding 3)
- ID4 (inhibitor of DNA binding 4)
- ITGB5 (integrin subunit beta 5)
- ITGB6 (integrin subunit beta 6)
- KCND2 (potassium voltage-gated channel subfamily D member 2)
- KCNMA1 (potassium calcium-activated channel subfamily M alpha 1)
- KIF22 (kinesin family member 22)
- KLHL20 (kelch like family member 20)
- LAMP2 (lysosome associated membrane protein 2)
- LMO4 (LIM domain only 4)
- MAGI1 (membrane associated guanylate kinase, WW and PDZ domain containing 1)
- MELK (maternal embryonic leucine zipper kinase)
- MPC2 (mitochondrial pyruvate carrier 2)
- MTMR1 (myotubularin related protein 1)
- MYO10 (myosin X)
- NAV2 (neuron navigator 2)
- NPHP4 (nephrocystin 4)
- PPFIBP2 (PPFIB scaffold protein 2)
- PPIA (peptidylprolyl isomerase A)
- PPP1R14D (protein phosphatase 1 regulatory inhibitor subunit 14D)
- PRCP (prolylcarboxypeptidase)
- PRNP (prion protein (Kanno blood group))
- PTGDR (prostaglandin D2 receptor)
- PTK2B (protein tyrosine kinase 2 beta)
- PTMA (prothymosin alpha)
- PTPRO (protein tyrosine phosphatase receptor type O)
- RAC2 (Rac family small GTPase 2)
- SEC63 (SEC63 protein translocation regulator)
- SLC5A6 (solute carrier family 5 member 6)
- TALDO1 (transaldolase 1)
- TANC2 (tetratricopeptide repeat, ankyrin repeat and coiled-coil containing 2)
- TBX10 (T-box transcription factor 10)
- TRIM13 (tripartite motif containing 13)
- WSB1 (WD repeat and SOCS box containing 1)
- ZNF329 (zinc finger protein 329)

Down-regulated or lower (97):
MYL9, BTC, DEPDC5, PLXND1, CHN2, DUSP3, FAM149B1, DAXX, AQP1, EDDM3B, FMO2, AURKA, ATXN7L1, BID, CLEC7A, CACNA1I, EIF5A, OPLAH, CD320, ASGR1, ATG12, CSRP1, TMEM230, HROB, OR7C1,
CARMIL1, BEND5, NGRN, STAT5B, CIAO3, BTG3, SH3BP5, PARP2, ADM, HCG4, TOR1A, CLEC4M, BLCAP, AMZ2, GINS2, CD27, ABHD2, AMACR, IPO9, GATA4, CDK10, BBX, DEGS1, CMPK1, AP3S2,
CCL19, FOXG1, RETREG2, SLC2A6, ECEL1, CDC14B, TNFRSF4, STAMBP, HBB, NUP93, MAP3K4, CALM1, CHD7, BHLHE40, GPR25, PRKACA, CEP135, ATP9A, BAZ2A, ABLIM1, HMGCR, CPNE3, QTMAN, GOLGB1, CD84,
PPID, ATP6V1D, ESS2, CEP57, ESRRA, PGM1, ADGRB3, DSN1, ATP5MJ, ARHGAP33, GFI1B, PLS1, KIFBP, MRPS16, GTF2E2, CD59, BMP1, DENR, TUBB6, CASP2, EHMT1, AMIGO2
